# BTG1

Organism: Homo sapiens
Source: Harmonizome dataset LINCS L1000 CMAP CRISPR Knockout Consensus Signatures
Set type: gene perturbation
Association: gene-gene associations by differential expression of gene A following perturbation of gene B
Measurement: gene expression by L1000 assay

B-cell translocation gene 1, anti-proliferative. This gene is a member of an anti-proliferative gene family that regulates cell growth and differentiation. Expression of this gene is highest in the G0/G1 phases of the cell cycle and downregulated when cells progressed through G1. The encoded protein interacts with several nuclear receptors, and functions as a coactivator of cell differentiation. This locus has been shown to be involved in a t(8;12)(q24;q22) chromosomal translocation in a case of B-cell chronic lymphocytic leukemia. [provided by RefSeq, Oct 2008] (NCBI Entrez Gene Database, 694)

Increased expression (250):
FIS1, PRDX2, PLK1, XPO7, CXCL14, ASNS, SLIT2, SPINK1, CDC20, CCND1, ARPP19, PCOLCE, SPRED2, DYNLL1, UBE2S, HSD17B2, AKR1C2, TENT5A, SH3BGRL3, LY6E, BST2, CPNE1, ASS1, ID1, TACC3,
ALDOA, AK1, CPT1A, GNAS, ADGRG2, CNPY3, THBS4, TIMM17B, TGFB3, EGR2, SSBP2, TNNC1, CD99, LPCAT1, CHAC1, ADO, ATP5F1D, TGFBI, ELN, IGFBP6, AKR1C1, MGAT4B, SOX11, COL14A1, UBE2E3,
AKR1B10, PDZD2, GSTT1, LGALS13, SRM, DDX39A, ARPC1A, TIMP3, LYPD1, NPEPL1, S100A4, CYBA, HOXC6, AURKB, CD320, CALCA, MMP3, LCP1, SCAND1, BSG, SST, UGT2B17, OPHN1, STAP2, ANKRD10,
MAEA, OBSL1, FABP1, ENPP2, RHOD, MFAP4, TXLNA, GTSE1, SOWAHC, PDGFD, MGLL, CLIC5, TUBB2B, TFRC, RCAN3, MAP2K2, GABRE, TAF10, SH3BP4, POSTN, ITPR3, NOTCH3, AGPAT2, STEAP3, EDF1,
PPP1R1A, MATN2, LUM, CAPNS1, IMPA2, AOPEP, SIX1, MFAP2, ERBB3, CDC45, SERPING1, FZD2, CDA, NFATC3, ETFB, MAGEA12, SSR4, KRT16, GNA11, KCNE4, TCTA, PXMP2, MYO5C, ANPEP, NUDT1,
NLGN4X, SKIC2, PPP1CA, AKR1C3, ST6GALNAC4, LGALS3BP, GPX7, MAGEA1, PPARG, CDCA3, ADGRF5, RARRES2, PPIC, UBL4A, LIMCH1, SPRY2, ERGIC3, MAB21L2, AGAP1, FGG, NSD2, PLSCR3, NUTF2, KIF14, TUBB4B,
GPX3, ACTB, KIF23, CFH, POLR2I, ATP5ME, CNOT7, MMP2, PTGES2, COL6A2, SEPTIN10, PSMC3, STK39, SETBP1, ADSL, CRLF1, PGCKA1, GCG, MEOX1, PDE4DIP, C11orf24, MIA, MALL, MEOX2, GUSBP3,
MET, EMP2, SEMA3B, MAZ, HMBS, PDGFRB, PLEC, ID2, MAGEA3, SLC5A6, CIT, GAMT, WSB2, MCM7, LAMA2, CLEC3B, GTF3A, SEC61A1, C19orf53, MPZ, SPRY4, TBCD, S100A2, SLC25A6, COL16A1,
CSNK1G2, LSM5, TENM3, GPC3, MXRA8, ADH1B, DCK, PTMS, TNS1, LAD1, TPX2, FAM50A, GNB2, AMDHD2, IMPDH1, FAM30A, TMEM255A, CAVIN3, LGR4, POLE, SEMA3C, FAM174C, PFDN4, TRRAP, SLC26A3,
SDC2, CAD, MRPL12, MOXD1, IFRD2, MPRIP, NUP188, LGALS4, RPS6KB2, ARHGEF12, CASP7, FKBP9, SUMO3, FXYD1, BAG1, SLC38A1, TPBG, GYG2, DMAC2L, CD151, KRT18, GUK1, S100A10, SLC20A1, IGLL1

Decreased expression (250):
HS2ST1, LTF, HERPUD1, GJA1, BASP1, TACSTD2, PRKACB, SPOCK1, MARCKS, SRGN, SCGB2A2, ALCAM, SCGB1D2, KRT23, SLC15A2, SAT1, MSMB, SERPINB2, PCP4, ANXA1, HSPA2, MAP7, TNFSF10, BCHE, RHOB,
DNAJA3, ACP3, PLAU, MPO, LXN, MMP7, GUCY2C, MEIS2, S100A8, CSGALNACT1, MS4A1, RAD23B, AMACR, KRT15, RNF167, SLC2A10, KCNJ16, GALNT7, CSRP3, NRCAM, APOD, HSD17B6, WDR47, MYB, SH3BGRL,
SGK1, IRF9, ASRGL1, SORBS2, QPCT, TSPYL5, SPARC, APOC1, MSMO1, PTPRO, MAN1C1, CAMK2N1, PTPRD, AKT3, NEDD9, RGCC, CD9, NTS, PRKAR2B, SMURF2, SPP1, SYT1, IRF6, RNASE6, GALNT1,
GLIPR1, BCL2A1, BAMBI, SLC17A3, PRG2, ABAT, PLIN2, CEBPA, CXADR, ARHGAP26, ELMO1, GAD1, S100P, DACH1, ACSM3, LCN2, ARHGDIB, SCGB2A1, GM2A, TCN1, TNFSF4, TUFT1, BMP4, GPM6A, IFI27,
CSTA, FCN1, NCAM1, CADM1, CPM, LY75, RCBTB2, PYGB, TCEAL1, CD86, AQP1, GABRP, CRYM, DHRS2, AIF1, DKK3, EAF2, PDP1, DLK1, SLC16A1, DEPTOR, RAB29, SOX9, PARP8, CCDC47,
KCNJ15, RARRES1, TCEAL2, PITX3, FRY, SAMSN1, ACAT2, SIK1, PSAP, ARG1, HBB, LPAR6, MICB, AKAP12, MMP12, TSPOAP1, MMP9, CDH3, BBX, NT5E, GATM, ERLIN2, WSB1, SPINT2, MYO1C,
GLUD1, CD83, KLK2, PDE4B, IDH1, GREB1, ACTN1, ABLIM1, VSNL1, PLA2G7, CCND2, MT1F, H2BC5, FOXC1, S100A9, SERPINB9, MT1G, BEX4, ATP8B4, AZGP1, MAP3K5, TRIM22, GRB7, KLK3, NRGN,
SOD2, EIF5A, TIMM22, ALOX5, TM6SF1, FERMT2, AMMECR1, GRIA2, FGR, IL15, AK4, ARHGEF3, MICAL2, TXNIP, TBX3, ELOVL5, GBP1, LOXL1, PLA2G4A, KLHL24, H2AC8, PEA15, FOS, BTG2, COG7,
TOB2, WASHC4, SPARCL1, PTGER4, CLDN10, PEG3, TBC1D9, NTRK2, EFHD1, TBC1D15, COL4A5, IRS2, ETNPPL, FYB1, ATP2B4, CENPU, CNR1, TAL1, CHIC2, SERHL2, METRN, TBC1D4, CCL5, GALC, CYBB,
SCPEP1, GPSM3, PIK3C3, KANK1, CCP110, CD46, HHEX, GMNN, NISCH, TREM1, SYNE1, F5, PRP4K, ZEB1, PBXIP1, PTBP2, ZNF189, SP100, CLCN3, TUBA1A, TXNL4B, NR2F1, TPD52L1, CRELD2, FBXL7

Link: https://ncbi.nlm.nih.gov/gene/694
